# CRCGN011_HEPG2_24H:E04

Organism: Homo sapiens
Source: Harmonizome dataset Carcinogenome Chemical Perturbation Carcinogenicity Signatures
Set type: small molecule perturbation
Association: gene-small molecule perturbation associations by differential expression of gene following small molecule perturbation
Measurement: gene expression by L1000 assay

2-amino-3-oxo-3h-phenoxazine-1,9-dicarboxylic acid 2.5 um perturbation at 24 h in HEPG2 (Carcinogenome)

Increased expression (35):
TIAM1 LOC122526780 GPATCH8 INPP4B MYLK UBQLN2 CBR3 CIAO3 RPL39L C2CD2 SLC27A3 CXCL2 EPHA3 SSBP2 CHEK2 MAP7 TLR4 MLLT11 IKBKE CRELD2 MMP2 WASF3 GATA2 CYB561 CARHSP1
HMOX1 CCNF PRR15L CRYZL1 GBP2 VIPR1 ERC1 TESK1 UIMC1 RBMS1

Decreased expression (30):
FASTKD5, CD320, ZMIZ1, CCNB2, CDC20, SUPV3L1, TOR1A, HMGCS1, SNIP1, PCNA, GDF15, TMEM38B, NGRN, CRY2, LSM5, HEATR1, BAG2, HLA-DMA, NRBF2, IRF2BP1, CD8A, AIRE, MT1E, NRIP1, COPG1,
NKG7, INTS5, DYNC1LI1, GCAT, PRPF4
